CRCGN013_HEPG2_24H:I16
Homo sapiens, Harmonizome dataset Carcinogenome Chemical Perturbation Carcinogenicity Signatures

1,4-dimethyl-5h-pyrido[4,3-b]indol-3-amine acetate 2.58 um perturbation at 24 h in HEPG2 (Carcinogenome)

Set type: small molecule perturbation
Association: gene-small molecule perturbation associations by differential expression of gene following small molecule perturbation
Measurement: gene expression by L1000 assay

Increased expression (58):
- LCN2 (lipocalin 2)
- CDPF1 (cysteine rich DPF motif domain containing 1)
- CNPY3 (canopy FGF signaling regulator 3)
- INPP1 (inositol polyphosphate-1-phosphatase)
- IER3 (immediate early response 3)
- CLPX (caseinolytic mitochondrial matrix peptidase chaperone subunit X)
- DDB2 (damage specific DNA binding protein 2)
- TUBB6 (tubulin beta 6 class V)
- IKZF1 (IKAROS family zinc finger 1)
- FOSL1 (FOS like 1, AP-1 transcription factor subunit)
- MICALL1 (MICAL like 1)
- PNKP (polynucleotide kinase 3'-phosphatase)
- EGR1 (early growth response 1)
- IL4R (interleukin 4 receptor)
- MAMLD1 (mastermind like domain containing 1)
- BLCAP (BLCAP apoptosis inducing factor)
- PRKCQ (protein kinase C theta)
- ASCC3 (activating signal cointegrator 1 complex subunit 3)
- DUSP6 (dual specificity phosphatase 6)
- IGFBP3 (insulin like growth factor binding protein 3)
- TIMP2 (TIMP metallopeptidase inhibitor 2)
- HERC6 (HECT and RLD domain containing E3 ubiquitin protein ligase family member 6)
- EPHB2 (EPH receptor B2)
- S100A4 (S100 calcium binding protein A4)
- CIAO3 (cytosolic iron-sulfur assembly component 3)
- CEP57 (centrosomal protein 57)
- RPS6KA1 (ribosomal protein S6 kinase A1)
- SQSTM1 (sequestosome 1)
- AEN (apoptosis enhancing nuclease)
- ABCC5 (ATP binding cassette subfamily C member 5)
- SOX4 (SRY-box transcription factor 4)
- PMAIP1 (phorbol-12-myristate-13-acetate-induced protein 1)
- ACOT9 (acyl-CoA thioesterase 9)
- CCP110 (centriolar coiled-coil protein 110)
- TNFRSF21 (TNF receptor superfamily member 21)
- SDHB (succinate dehydrogenase complex iron sulfur subunit B)
- PPP2R5E (protein phosphatase 2 regulatory subunit B'epsilon)
- POLD4 (DNA polymerase delta 4, accessory subunit)
- UBE2A (ubiquitin conjugating enzyme E2 A)
- ADRB2 (adrenoceptor beta 2)
- UBQLN2 (ubiquilin 2)
- WDR44 (WD repeat domain 44)
- RELB (RELB proto-oncogene, NF-kB subunit)
- CTSL (cathepsin L)
- WFS1 (wolframin ER transmembrane glycoprotein)
- TRIB1 (tribbles pseudokinase 1)
- LSR (lipolysis stimulated lipoprotein receptor)
- ALDH1A3 (aldehyde dehydrogenase 1 family member A3)
- RASSF1 (Ras association domain family member 1)
- CUL7 (cullin 7)
- XPNPEP1 (X-prolyl aminopeptidase 1)
- LIF (LIF interleukin 6 family cytokine)
- EIF6 (eukaryotic translation initiation factor 6)
- MYO18A (myosin XVIIIA)
- EIF2B2 (eukaryotic translation initiation factor 2B subunit beta)
- TOMM34 (translocase of outer mitochondrial membrane 34)
- CCDC92 (coiled-coil domain containing 92)
- EPHA2 (EPH receptor A2)

Decreased expression (165):
ZW10, GNAS, CRELD2, HMGCR, SLC7A5, DNAJA3, ISOC1, ALDOC, VDAC1, FGFR4, FDFT1, LSM6, PECR, HMGCS1, CCNB2, IARS2, PRCP, MAPK13, MRPS2, C2CD5, LDHD, FIS1, PSRC1, TCTN1, MTNAP1,
TM9SF3, CTSD, PLK1, GAPDHS, LBR, NUCB2, SOAT2, RPS4Y1, FAM117A, PCNA, LRAT, ANKRD46, SLC30A10, RIDA, GSG1, AURKB, ZNF37A, MYEF2, PHF24, ANKRD7, SYN3, GRID2, SQLE, PDE6H, SCRG1,
CABP1, CYSLTR1, PGAP3, SCD, THAP9, HOXD12, SLC7A10, MSMO1, ADI1, LIPF, LDHAL6B, TOP2A, TRPC5, PPWD1, GPRC5B, NHERF2, GK2, ZNF749, GRIA1, CCR6, SLC25A1, TEX13A, SYCP1, MVD, OR7C1,
LGMN, DGKE, MROH9, FHL2, PRKN, DHX29, JPH3, LOC122539214, ZNF132, PPP1R1A, CDH20, POU1F1, KDM4D, LSM5, RPS5, IMPG1, SLC9A2, TLL1, AMELX, FLT1, PPP2R3C, SPRYD7, BCL2L11, QTRT1, GMCL1,
GABRB1, EPHA5, NACA2, NR1H4, KIAA1549L, ATRNL1, TSSK2, PAPOLB, NPHP1, TGFB3, STMN3, UBQLN3, DIAPH3, SLC2A6, SLC6A16, AKR7A2, ACP2, ZNF334, ZNF16, PROS1, ZNF549, TAF6L, C5AR2, JTB, ZNF471,
PLD3, TAB1, ALDH18A1, MORC1, EIF5, EMC2, MCF2, EPPIN, TRPC3, BRDT, PGK2, RNF17, PYCR3, DERA, RAVER2, NPAP1, MAPK10, SPHK2, SLCO5A1, MGAT4C, HTN3, DDX25, GNGT1, ZNF492, PPIAL4H,
CCNB1, SCG3, FZD8, SLC2A11, CADPS2, TBC1D22B, GJA5, DHCR7, SOX1, DCC, KPNA5, ZNF221, SERPINI1, ZNF835, AP4E1
